Set: MIR126 KD human GSE40458 sample 2333
Species: Homo sapiens
Database: Enrichr library Gene Perturbations from GEO
Study: GSE40458
Set type: genes differentially expressed after knockdown, knockout, mutation or overexpression of the named gene
Resource: http://www.ncbi.nlm.nih.gov/geo/

Up-regulated or higher (295):
ABCC3 ABHD5 ACRBP ACTMAP ACTN1 ADAM10 AKR1C3 ALKBH6 ALMS1 AMELX APOBEC3D ARG1 ARHGAP21 ARHGEF18 ARID4B ASAP2 ASPG ATF1 AVPR1A BAG3 BATF BFSP1 BHLHA15 BIN2 BMP8B
C8orf88 CALD1 CALML6 CAMK2N2 CAPN15 CCDC137 CCDC71L CCL5 CD226 CD47 CD68 CDK11B CDKN2AIP CEBPD CENPQ CFAP119 CFLAR CHAMP1 CHST2 CLCN4 CLDN5 CLEC1B CNST COMMD7 CPNE6
CPSF6 CR1L CRP CXCL8 DEFB136 DKFZP564C152 DNAJB14 DNAJB6 DNAJB7 DNM1P46 DNM3 DOK3 DRC8 DRD1 DSG1 DYNLT5 EEA1 EIF1AD ELL2 ELOVL7 ERRFI1 ESF1 EVI5 EXOC5 F13A1
F2RL2 FAM20A FAXDC2 FBXL20 FBXO45 FCHO2 FGD3 FKBP1B FLI1 FLNA FN3K FOS FOSB FREM3 FRZB FURIN FYB1 GAN GCSAML GDI1 GK GLMP GNG11 GP1BA GRAMD2B
GTF2F1 GTF2H2 GZMB H2AC17 H2BC17 H3C4 HAS1 HBA2 HBB HBE1 HBG1 HBG2 HIPK2 HPSE HSD17B2 HTR2A IL6ST INIP ITGA1 ITGAV ITGB3 JMJD7-PLA2G4B KATNAL2 KCNA3 KLHL23
KPNA6 KRT17 LETM1 LGALSL LHX8 LIMA1 LINC00515 LOC100134868 LOC100190986 LOC374443 LOC644936 LPO LRRC19 LTBP1 MAN2A1 MAP7D3 MARCHF4 MBTD1 MCPH1 MED12L MED13 METTL2B MIER3 MIR1238 MIR199A1
MIR2116 MIR320C1 MIR383 MIR612 MIR626 MIR645 MMRN1 MOB1B MPP7 MYO1D NEU1 NIBAN3 NID2 NKD1 NOL4L NPLOC4 NPM1 NPRL2 NT5C3A NUBPL OBP2A OFD1 OR6B3 PABPN1 PARP10
PCMTD1 PDE3B PECR PF4 PFDN4 PGLYRP1 PGM5-AS1 PIP4P2 PLAAT2 PLXDC2 PMCH PNISR PNMT POLR2J2 POPDC3 POTEE PPBP PPP1R9B PPP4R2 PROSER3 PRPH PSRC1 PTMS PTPRJ RAB22A
RAB40C RABGAP1L RASSF7 RDH5 RFX1 RHAG RNA18S5 RNA28S5 RNF152 RNF31 RNU4-1 ROGDI RPP30 RPPH1 RSRC1 SALL2 SAT1 SAV1 SEMA3G SEMA4D SERPINB8 SESN3 SGMS1 SLC35E2A SLC39A2
SLC41A2 SLC5A3 SLC7A6OS SLCO4C1 SMARCAD1 SMURF2 SMYD4 SNORA14B SNORA19 SNORA38B SNORD109A SNORD114-1 SNORD12B SNORD1C SNORD3A SNORD3D SNORD46 SNORD48 SNORD61 SNORD62B SNORD64 SPRED1 SPRING1 SSB STMN3
SULT1A4 SYNJ2 SYNJ2BP TANK TBCEL TIPE1 TLCD4 TM4SF20 TMED1 TMEM115 TMEM267 TMEM41B TNF TNFAIP2 TNFAIP8 TOM1L1 TPM1 TPM3P9 TPSB2 TRIM59 TSPAN33 TTTY1 TUBA4A TUFT1 TWF1
U2SURP UBE2B UBXN2A UPK3BL1 USP24 WDR74 YPEL5 ZBTB12 ZBTB41 ZC3H10 ZCCHC9 ZFAND2A ZNF253 ZNF35 ZNF467 ZNF573 ZNF678 ZNF71 ZNF761 ZNF85

Down-regulated or lower (305):
CYB5R1 CIDEB TMEM71 HAUS7 LOC101929622 BEX4 NYNRIN PXDN CFAP107 ABHD15 FDFT1 LPXN ZNF622 RSL1D1 PHB1 STX4 CRYBB3 GPD1L TSHZ1 LGALS7 SLC9A7 SAPCD2 HOXB13 OR10A5 UQCC2
HAUS4 ZNF514 TUBD1 C1orf74 ADSL GLB1L TUBGCP4 PLCH1 BRCA2 FCGRT MIR302D ZNF143 TFB2M TCIM WDR31 RAB7B SMTNL1 MUS81 MIR514A2 TRIB1 GPR148 KCNK5 BCORL1 IMPDH2 ZNF250
CPVL RNF181 PSME2 ARHGAP19 CDC42EP5 ANKRD27 MRPL34 MANBA MAP7D1 SIK1 SERPINE1 LEAP2 FAM117A EHD4 ABHD8 MTRFR IFIH1 C3orf49 B3GALT6 NALCN LMAN2L TEX261 OCRL PDYN ADPRM
PPT1 SEMA4A ACSS1 GANAB PIGB MYO1E AEBP1 ITGA8 PFDN5 NCAPD2 B3GNT1 SYT11 GUSBP5 ZMIZ1 SUV39H1 LAGE3 CAPZA3 MC3R SURF6 ATOX1 DIAPH1 SNORD83A AGPAT4 GJA9 NOP16
AIP MTRES1 GLO1 MR1 SMIM24 ALDH5A1 MFGE8 PLAAT4 ANTXR2 TIMM21 IMMP2L TFAM DVL2 PDE6B DNAJC8 ZFPM1 NUDT18 MPZL3 SLC41A1 SNORD70 HNRNPH2 NEK2 PMVK UTP14A CPSF3
ACTR1B IPO9 COQ5 VAMP5 GABARAP NUDT10 ARHGEF38 HDDC2 DDOST NUP43 PCMT1 LOC101928150 ZNF547 IMP4 CDC26 TMUB1 ARNT LOC729966 MYH3 PATL1 HERC2 CFD CENPVL2 SLC5A6 SMC1A
TMEM131L ZC3H3 DHRS4-AS1 POLR2F EBNA1BP2 HSPBAP1 RDH13 RAB33B HPRT1 RAB9BP1 PTDSS1 FAM171B RAB9A C10orf105 SUPT16H COMMD2 C1orf54 DTD1 GID8 KIR3DS1 PRPF31 PLA2G7 MTCH1 TTF2 ADRB1
ZNF677 SUPT7L UPK1B LOC729950 PIGS RNF19B KMO SCARNA13 ZNF574 HMOX2 ADRB2 NAA80 ANKRD50 STOML2 MRPS24 C5orf34 RPRML AURKA FAM174A SMA4 CELF2-AS2 OR2A4 CELA1 NDUFAF1 DAPK1
ZNF583 RRH SLCO4A1-AS1 BCL2L2 LARS2 HNRNPA1 HSH2D PRR14 WDR83 THBS3 RUSC2 RGL1 PYDC1 NCMAP TEX12 RPL22 CEBPG GPR75 HCFC1 STX3 ELAPOR2 RNF41 LRRC42 ARHGEF5 SAE1
MRPS31P5 FOXC2 CNNM4 H4C6 RBM20 MYOZ3 PTRHD1 TBCB MRPL24 ITGAL ANAPC7 PHGDH SLC22A16 LDB2 SNX27 SPINT2 PCBD1 CDH2 DENND11 XBP1 MGMT ZNF646 MIR623 BCDIN3D RBMY1A1
CSNK1G2 C1orf50 TMEM18 STAMBPL1 MXD4 SPRED2 MST1 PSMD11 C1RL ABI3 PGAP2 B9D2 FBXL12 SCARA5 MYL6B PRSS48 TUBGCP5 P2RY11 CMBL PAK1 RAP1A OR1Q1 GLG1 TNIK DBNDD2
AP3B1 STIM1 GSE1 MIR147A HSPA9 IFIT1B TMA7 QARS PITPNA APBB1IP IGFL2 VSIR PIGY GSTA4 GPT2 SLC35B4 TLR1 WT1 ZNF700 ULK2 MYLIP GSTK1 PARL ELAVL1 THRB
PTGR3 C1orf216 BAG4 SCARNA1 POLR2I
